Organism: Homo sapiens
Source: Enrichr library L1000 Kinase and GPCR Perturbations
Set type: genes differentially expressed after knockdown, knockout, mutation or overexpression of the named gene
Resource: https://clue.io/

Up-regulated or higher (300):
A4GALT, AAMP, AANAT, ABR, ACKR2, ACTMAP, ACTR6, ADCY1, ADCY10, ADGRE3, ADGRV1, ADH6, ALDOAP2, ANKRD46, AP1S1, APAF1, APOL5, ARCN1, ARF1, ASCL3, ATXN3, ATXN3L, AURKB, AVPR1A, BAIAP3,
BCL2L11, BFSP1, C11orf58, C1orf105, C2CD2L, C5AR2, CACNG5, CADM3, CALU, CAMK2A, CCL16, CCR7, CCT8, CD207, CD6, CD93, CDC73, CDH15, CEP135, CHD2, CHFR, CHRNE, CHST1, CIAO3, CILK1,
COL19A1, COL8A1, CSH1, CSH2, CSHL1, CST5, CTNS, CYP2D6, DACT1, DAPK3, DCTN1, DELEC1, DENND2D, DGCR6L, DGKG, DIAPH3, DLGAP2, DNAH3, DNAJC4, DNASE2B, DOK3, DPAGT1, DRD2, DRD3, DSCR4,
DSPP, DUX4L8, EFCAB11, EML4, ENTPD3, EPHA1, EPOR, EYA3, FCGR1A, FLAD1, FNDC11, FSTL4, GABRA4, GABRB1, GABRR1, GARNL3, GCNT4, GDI2, GFM1, GHRHR, GIN1, GJA9, GNB3, GP5, GPATCH4,
GPR3, GPR32, GRIA4, GRID2, GRIK3, GRIP1, GRM3, GZMM, H2AC18, H2BC15, H3C1, H3C12, H4C1, H4C4, HECW1, HERC6, HIF1A, HNRNPA3P1, HOXB8, HRH4, HTR4, HTR7, HUS1, ICOSLG, IFNA17,
IGF2-AS, IGHG1, IL17RA, IL1RAPL2, INE1, INHBA, INSRR, JAKMIP2, KCNA1, KCNC1, KCNH4, KCNJ14, KCNJ5, KCNV2, KIAA1654, KIAA1661, KIF25, KIR2DS3, KRTAP5-9, LCOR, LGALS4, LINC00474, LINC00588, LINC00652, LINC01558,
LOC100127886, LOC100130354, LOC100507164, LOC257152, LOC51145, LPA, LRRC40, LRRC41, LTB, LUZP1, LY6G6E, MAGIX, MAGOH2P, MAML3, MAMLD1, MAP3K20, MATR3, MBD1, METTL2B, MGAT4C, MGC13053, MIA2, MIR600HG, MOCS2, MOGS,
MS4A5, MTCL2, MTMR10, MYO7B, NCK2, NCOA3, NCR2, NEUROG3, NOX3, NPHP1, NR5A2, NR6A1, NRG1, NSUN7, NXPH4, OAZ1, ODR4, OGFOD3, OPRL1, OPRM1, OR1A2, OR2B2, OR2C1, OR2H1, OR2H2,
OR2J2, OR2W1, OR6A2, OS9, OTUD7B, P2RX3, P2RY6, PACS1, PARVA, PCDH11X, PCDHB8, PDE3B, PDE6B, PHIP, PHKB, PITPNA, PLA2G4A, PLA2R1, POLR2J4, POU3F4, PPP2R3B, PRO2964, PROZ, PSG11, PSG3,
PSMC5, PSMF1, PTTG2, RAB6B, RARB, RASA3, RASGRF1, REST, RGL1, RHO, RHPN1-AS1, RPL35, RPL7, RPS28, RUNX2, SARDH, SCN3B, SCNN1D, SEMA6A, SEZ6L, SIPA1L1, SIRAL2, SLC27A6, SLC28A2, SLC9A2,
SLPI, SND1-IT1, SNX11, SORL1, SPEF1, SPOUT1, SPTBN5, ST7L, STAU1, STIP1, STXBP5L, SYT12, TACR1, TAS2R3, TEX12, THAP9, THPO, TLX2, TMEM161A, TMEM186, TNNI3K, TPMT, TPT1P8, TRADD, TRBC2,
TRIM10, TRMT5, TRPC3, TRPM6, TSHZ2, TTPAL, TTTY2, UBXN2B, UEVLD, ULBP1, ULK4, VENTX, VPS54, WASF2, YIPF1, ZC3H14, ZMYND11, ZNF154, ZNF221, ZNF253, ZNF287, ZNF391, ZNF549, ZNF701, ZNF816

Down-regulated or lower (300):
CHAF1B, DOLPP1, HHIPL2, SRBD1, KISS1, PEG10, XIST, COPB2, RPN1, CLASP2, EEF1E1, SRSF11, AAK1, LOC100129361, CMAS, EVI2B, EDDM3A, RTN2, CCNJ, DESI2, MRPL40, NDUFB5, IRF3, ALKBH4, NRDE2,
PANK4, PSMC3, MYH2, GPBP1L1, SSNA1, MAD2L1BP, ATAD2, DTX2, TMSB4Y, RPS14, BABAM1, PF4V1, SLC7A5, OPRD1, RFX7, CHEK2, CCNF, MIOS, PNLIP, ILRUN, PDE3A, FKBP4, XCR1, SLC38A1, DNM1,
NEFH, RRP8, SH3BP1, RNPEPL1, CTRB2, VENTXP1, PMM2, TAPBPL, DDB1, MYOM1, SUPT7L, LPAR6, GOLGA2P5, IKZF4, PRKD1, TRIM52, UPK3B, GALNT1, HGC6.3, TUFM, ERCC6L, ATP12A, ZDHHC7, SLC13A2, TRAF2,
RFC1, CERS6, MFAP2, CHAD, APOBEC2, ZBED4, EFHD2, EXOSC2, SLC15A3, NECTIN1, ZNF484, CNBP, TSKS, GSK3A, CNOT1, DAG1, NOL8, SRSF4, C14orf93, DFFA, SPG7, NEK9, LRP10, TUBA1C, BRMS1,
LMO7, SLC44A4, VIPAS39, TARBP2, AZI2, SBNO1, HDAC3, HPSE, GTF3C1, CHD8, OLFML3, TARBP1, SLC14A2, STX18, RRH, SGCE, SCGB2A1, BIRC5, RHEB, GLE1, CNIH3, PMPCB, DENND1B, CENPS, HMGCS2,
SLC38A2, PSMD7, PVT1, RAB3D, TMEM87A, GRAP2, PDPR, AMBRA1, AMIGO2, VGLL3, TUBA1B, AFF1, USP32, CTF1, ATMIN, MRPL13, DDX47, LPCAT4, ZNF24, INTS13, E2F8, S100PBP, SCCPDH, XAB2, RPL13P5,
ADM, PGGT1B, PURA, ARIH2, MIF, SRRM1, NDUFS1, EML2, DCP1A, RHBDD3, INPPL1, ACTG2, PUS1, TMEM156, ZNF184, GLYR1, SLCO1B3, ZNF41, MOS, SLC19A2, ZNF43, PSRC1, SEMA3D, BMS1, KCNS3,
MLF2, AFF2, SLC35A5, TIE1, SLC44A1, PTPRS, RFTN1, BMP3, STX11, MTNR1B, JMJD6, ATP2C1, TMEM158, ARL8B, CALML4, POLDIP3, MALT1, RMND5B, UXS1, VIM, MINDY2, TRMO, PIN4, SLC7A7, ARHGAP33,
TFF2, B4GALT6, EXT2, PLA2G4C, MFN1, RNF128, ANKRD2, IGH, ERCC3, TIMP1, MCM7, TMEM185B, CYB561D2, EMD, ZEB1, SCTR, NAA35, ZNF263, FLRT1, PRPSAP1, TIAL1, RPP38, TMSB10, CLEC2B, TMEM134,
CD40LG, PLEKHM1, RMND5A, BIN3-IT1, MKRN3, CDKN1C, RAD51AP1, SDHAF1, LAX1, IER3IP1, ATXN2L, ANKRD27, PSMB10, NDUFA9, ZNF692, NPTX2, SPRY1, TNFRSF1A, LPP, ATF7IP, RAB3A, ROBO1, SAP30, TTC27, SGK1,
RPS6, SPTBN2, RGCC, PXDN, ZFAND6, RABL3, PDE4A, EXOG, GPR173, GABRG3, CUL2, SLC25A6, PSMB8, SLC4A7, ITGA10, MBNL1, YEATS2, TBC1D10B, CSN3, PDCD6, ABCB9, TEX11, SDF2, TMEM144, ARL14,
FBXO40, FMNL1, LMO3, HBS1L, CASKIN2, SCFD1, SETD2, CDC25B, TCF25, CD46, RNF216, OXCT2, INTS15, AGBL2, KDM4D, ASMTL, MAN2A2, FLT3LG, SPTBN4, ANKRA2, ITPK1, MLNR, MAX, SCGB1D2, PDHA1

Gene list: TAAR9 knockdown 96h A375
